Gene list: BRD-K72703948_ZM-447439_HA1E_24_h_1.11_um
Species: Homo sapiens
Database: Harmonizome dataset LINCS L1000 CMAP Signatures of Differentially Expressed Genes for Small Molecules
Set type: small molecule perturbation
Association: gene-small molecule associations by differential expression of gene following small molecule perturbation
Measurement: gene expression by L1000 assay

Increased expression (58):
1060P11.3 ADA2 ADD3 AQP3 ARFGEF1 BPHL CASP10 CAST CCN3 CDC42BPA CHN1 CKLF CPB1 CRABP2 CTSS CXCL11 CXCL14 DKK1 ECI2 EFEMP1 FDFT1 GAGE3 GNG11 H2AC6 H2BC12
H2BC12L HEATR1 HPRT1 IDO1 KIF14 KRAS LRRC8D LY75 MAGEA12 MAGEA3 MAGEA6 MAL MAP4K4 MMP1 MYBL1 NRN1 PCK1 PEG10 PLPP3 PRSS21 PSMF1 RABGGTB RGCC RPL31 SELENBP1
SERPINI1 SLC20A1 SPRED2 TMT1A TOP1 TUSC3 UBE2J1 UCHL1

Decreased expression (52):
ASNS, BZW2, CADM1, CD69, CD74, CENPE, CHAC1, COX7A1, CXCL1, CXCL5, DCN, DHRS2, DLK1, EEF1A2, EIF5A, ENC1, FHL1, FILIP1L, FIS1, HBB, HLA-DPA1, IGHM, IL32, ISG15, KIT,
KRT13, KRT19, LTF, LUM, MET, MX1, MYBPC1, NEBL, P3H2, PDE4DIP, PRPF4, RAD51C, RELB, ROBO1, RTN2, S100A8, S100P, SHC1, SLC38A1, SPR, STOM, SYNE1, TENT4A, TFF3, TLE4,
TSPYL5, VCAM1
